Organism: Homo sapiens
Source: CM4AI KOLF21J CRISPRi Gene Perturbation Atlas, Harmonizome

Up-regulated genes (187):
NME8, PNLIPRP1, MS4A5, EDN3, PNMT, SRGN, GAS2L2, C10orf67, SPACA5, SAMD12, TM4SF5, ZAR1, CEACAM8, MAGEA12, C1orf185, TRPC5OS, ERAS, LYVE1, MYF6, URB1, ANO10, DRD2, CDC123, HKDC1, PRDM13,
DIRAS2, C13orf46, RMND5A, ECT2, CFAP184, FAM90A11, DLGAP5, TMEM132C, PGAM4, CABP4, STX11, NNMT, ANKRD34A, DNASE2B, SULT6B1, SMLR1, KLHL33, C1orf56, SERINC4, CDK5R2, STEAP4, CARNS1, CGA, TNFRSF9, STMND1,
MYO16, SPMAP1, TLR8, SULT2A1, POSTN, MAP2K3, CHRDL2, ENTPD8, GSTA1, BMP5, NXPE1, ALDOA, PTGS1, FAM86B2, OR14K1, GBA3, NMUR2, ERICH3, CD68, HMX3, DNAJC5G, ANLN, ZBTB39, NECAB3, NLE1,
CSAG1, CPB1, SIRPD, TAT, SELENOI, SCGB3A1, PLA2G12B, ANGPTL8, ZC3H7B, IER5L, CCDC190, FAM228A, FAM237B, CGB7, POFUT2, RSPO1, TAF7L, CNTN6, PKDREJ, NEU4, PRPH, GGT5, NPIPA8, NKPD1, LY6K,
PRR20G, AIF1, PRODH2, GFAP, OR56B2, ASB9, KCNJ15, MOV10L1, ANKRD30B, IFITM5, VWA7, P2RX3, CAMK2A, NYAP2, CCNO, PATE4, CPLX1, EXOC3L4, ARHGAP25, C8orf74, UTS2, RNPC3, SYS1, DMRTC1B, OR8J1,
TRIM24, SPMIP1, SFTPB, MYF5, BTNL2, GALNT5, MLN, PHOX2A, LHX3, HNF1A, MYH1, PCDHGB3, POTEF, MT1A, ALOX15B, GLYAT, ZFTA, UBE2J2, RNF17, LILRB5, FZD5, ASB12, CHRNA5, CLN5, IL2RA,
GIPR, H2BW1, PPP2R5A, SMPX, CPLX4, RERGL, DIAPH3, ROM1, RIBC2, THTPA, UBL4B, DUSP22, HPGDS, ATP4B, C22orf15, SLC22A10, GJD2, GSTT2, TMEM102, ABCC12, SPDYE11, BSCL2, RAB9A, IFNL2, GATD3,
KCTD6, GPR149, ROBO4, XPNPEP2, LGALS2, OTOP2, TM4SF4, SNPH, RNF128, ASPDH, SNX16, ANGPTL6

Silenced gene: RAB5C
